retrorsine-6601
Homo sapiens, Enrichr library Old CMAP

Set type: genes differentially expressed after treatment with a drug or compound
Resource: http://www.broadinstitute.org/cmap/

Up-regulated or higher (100):
FBXO21, HSD3B1, GASK1B, RAB3GAP2, EPB42, PLCH1, ABCB6, BGN, IDS, KHDRBS2, ATP2B4, DLG1, TRIM22, COL14A1, NXPE4, SRD5A2, ADCY9, SCNN1A, MNMIP1, CD209, ERV3-2, TIAM2, LILRB3, FRMD4B, GP1BA,
CRYGD, NR0B1, MLLT3, EYA3, JAK3, MMP12, AKR1C1, STAT6, CACNA1D, CLEC4E, GAS7, STS, GLRX3, PIP5K1A, LOC92249, L3MBTL1, EDA, RBFOX1, PSMB1, OR12D2, PODNL1, LOC100129648, DICER1, ZFP36L2, CYTH1,
C1orf54, NPHS2, IL17RB, C9ORF38, HABP4, ACTG2, INHBE, SOSTDC1, ALDH6A1, PACRG, RPL35A, NOP14-AS1, MUC5B, WDR1, LCOR, SPTBN5, LIME1, CACNG1, CPN2, CDH10, GUCY1A2, SLC17A7, AIF1, KCNAB1, KDR,
PTPN12, AGAP2, DCSTAMP, C4BPA, IL1RN, STAT5B, DCX, AMACR, IBSP, CADM3, PIPOX, ADAP1, FGFR2, PAX2, FUS, CACNG4, HBE1, ZBTB7A, TNFSF11, NTRK1, TAS2R1, ICA1, NF1, SLC6A20, SEZ6L

Down-regulated or lower (100):
ACKR3, ACTR3B, AMDHD2, ARHGEF26, ARMCX2, ARRB2, BDH1, CA5BP1, CAND2, CATSPERZ, CBX4, CCZ1B, CD70, CD79B, CHMP6, CLDN4, CNKSR1, CWF19L1, DLL3, EFNA3, ELP6, EMP3, ETV4, FBXO2, FSTL3,
GABBR1, GABRR2, GALK1, GCHFR, GSTM2, HSPA1L, ID1, IL2, KIAA0319L, KLF2, KRT75, KRT8P12, LGALSL, LMO7, LRP5, LRRK1, LYPD3, LYRM9, MAGEF1, MB, MDM4, MIS18BP1, MOAP1, MTERF4, MTG1,
MYL9, NFKBIL1, NUPR1, OR7E47P, PCOLCE, PCYT2, PIM2, PLEKHB1, POLM, PPIP5K1, PPP4R3B, PSMB9, PSMD3, PUS7L, PYCARD, RPL23AP32, RPRM, RTL8A, SAP30L-AS1, SARS2, SCN10A, SIX3, SLC9A1, SRGAP2, STAG3L4,
STARD3, STARD5, SYNE3, THOP1, TIMM17B, TMEM120B, TPRA1, TRIM25, TRIM26, TRPV6, TTN, ULBP2, USP5, VASP, VKORC1, WDR62, WFDC2, ZBTB48, ZFP30, ZNF214, ZNF276, ZNF358, ZNF385D, ZNF787, ZNHIT2
